Gene set: palbociclib_SNU-423
Species: Homo sapiens
Database: Harmonizome dataset Tahoe Therapeutics Tahoe 100M Perturbation Atlas
Description: palbociclib perturbation in SNU-423 cell line (Tahoe Therapeutics)
Set type: drug perturbation
Association: gene-drug perturbation associations by differential expression of gene following drug perturbation
Measurement: gene expression by RNA-seq

Increased expression (100):
TRIO, SOD2, MYH9, KCNMA1, NAV2, HIVEP2, GBE1, ZMIZ1, EEF1A1, SQSTM1, SMAD3, HDAC9, FNIP1, SPTBN1, HLA-B, EEF2, IGFN1, BNIP3, OGA, COL6A3, NDRG1, PRELID2, SERPINE1, PLOD2, PPARD,
RND3, PFKFB3, PGK1, BACE2, FMNL2, PDE10A, JMJD1C, ARRDC3, HSPA8, FOXO3, ARFGEF3, HSP90B1, FLNA, NEDD4L, ATXN1, DUSP10, ADM, APLP2, RUNX1, ABTB2, GOLGB1, OPTN, RFX3, MYOF, FAM219A,
TENT5A, MBNL2, CEP250, SHB, HLA-C, ZNF292, HELZ, SPTAN1, VAC14, EIF1, HSP90AB1, YEATS2, LOC112694756, CANX, ZHX2, C6orf62, USP9X, SPAG9, PPP1R15A, RB1CC1, ATF3, SLC2A1, FLNB, NFATC2, FHIP1A,
MAGI2, AHR, INTS6, SPSB1, TRAM2, CRIM1, MLPH, ZNF638, RFX2, FNDC3B, SRRM2, SFTPA2, NOTCH2, KYNU, PCBP3, SMG1, DSCAM, APP, MXI1, HUWE1, BRD2, PPFIA4, AGAP1, IGF2R, ANXA1

Decreased expression (100):
- VIM (vimentin)
- FRMD4A (FERM domain containing 4A)
- SPARC (secreted protein acidic and cysteine rich)
- MARCKS (myristoylated alanine rich protein kinase C substrate)
- AKAP12 (A-kinase anchoring protein 12)
- GLIS3 (GLIS family zinc finger 3)
- ZMYND8 (zinc finger MYND-type containing 8)
- TMSB10 (thymosin beta 10)
- IQCJ-SCHIP1 (IQCJ-SCHIP1 readthrough)
- FN1 (fibronectin 1)
- VCAN (versican)
- IGFBP3 (insulin like growth factor binding protein 3)
- SCD (stearoyl-CoA desaturase)
- ABCA1 (ATP binding cassette subfamily A member 1)
- IER3 (immediate early response 3)
- CD44 (CD44 molecule (IN blood group))
- PAPPA (pappalysin 1)
- TPM4 (tropomyosin 4)
- VCL (vinculin)
- PTMA (prothymosin alpha)
- HMGA2 (high mobility group AT-hook 2)
- FTL (ferritin light chain)
- NAMPT (nicotinamide phosphoribosyltransferase)
- ZFP36L1 (ZFP36 like 1 zinc finger CCCH-type)
- BICC1 (BicC family RNA binding protein 1)
- RAI14 (retinoic acid induced 14)
- DIAPH2 (diaphanous related formin 2)
- ATRX (ATRX chromatin remodeler)
- UGCG (UDP-glucose ceramide glucosyltransferase)
- SLC38A1 (solute carrier family 38 member 1)
- PNRC1 (proline rich nuclear receptor coactivator 1)
- EXT1 (exostosin glycosyltransferase 1)
- TANC2 (tetratricopeptide repeat, ankyrin repeat and coiled-coil containing 2)
- SFRP1 (secreted frizzled related protein 1)
- TFPI (tissue factor pathway inhibitor)
- EGR1 (early growth response 1)
- MKI67 (marker of proliferation Ki-67)
- GNAS (GNAS complex locus)
- CLMP (CXADR like cell adhesion molecule)
- PTPN12 (protein tyrosine phosphatase non-receptor type 12)
- TOP2A (DNA topoisomerase II alpha)
- RTN4 (reticulon 4)
- IL1RAPL1 (interleukin 1 receptor accessory protein like 1)
- HMGA1 (high mobility group AT-hook 1)
- DCBLD2 (discoidin, CUB and LCCL domain containing 2)
- ARFGAP3 (ARF GTPase activating protein 3)
- ITGB1 (integrin subunit beta 1)
- COL1A1 (collagen type I alpha 1 chain)
- RAI1 (retinoic acid induced 1)
- FTH1 (ferritin heavy chain 1)
- TENM2 (teneurin transmembrane protein 2)
- NUCKS1 (nuclear casein kinase and cyclin dependent kinase substrate 1)
- PHLDB2 (pleckstrin homology like domain family B member 2)
- UBE2E2 (ubiquitin conjugating enzyme E2 E2)
- MAML2 (mastermind like transcriptional coactivator 2)
- IL6 (interleukin 6)
- CXCL8 (C-X-C motif chemokine ligand 8)
- CTSD (cathepsin D)
- DEK (DEK proto-oncogene)
- KRT19 (keratin 19)
- COL1A2 (collagen type I alpha 2 chain)
- PHLDA1 (pleckstrin homology like domain family A member 1)
- KPNB1 (karyopherin subunit beta 1)
- SLC38A2 (solute carrier family 38 member 2)
- DLG1 (discs large MAGUK scaffold protein 1)
- DIAPH3 (diaphanous related formin 3)
- PTPRK (protein tyrosine phosphatase receptor type K)
- HIF1A (hypoxia inducible factor 1 subunit alpha)
- TNNC1 (troponin C1, slow skeletal and cardiac type)
- BNC2 (basonuclin zinc finger protein 2)
- CENPF (centromere protein F)
- ACSL4 (acyl-CoA synthetase long chain family member 4)
- DST (dystonin)
- KHDRBS1 (KH RNA binding domain containing, signal transduction associated 1)
- ARL4C (ARF like GTPase 4C)
- LOX (lysyl oxidase)
- ADAM12 (ADAM metallopeptidase domain 12)
- THBS1 (thrombospondin 1)
- PALM2AKAP2 (PALM2 and AKAP2 fusion)
- RPS24 (ribosomal protein S24)
- TUBB (tubulin beta class I)
- ARPC2 (actin related protein 2/3 complex subunit 2)
- TAX1BP1 (Tax1 binding protein 1)
- SMC4 (structural maintenance of chromosomes 4)
- TPM1 (tropomyosin 1)
- GREM1 (gremlin 1, DAN family BMP antagonist)
- CASK (calcium/calmodulin dependent serine protein kinase)
- CBX3 (chromobox 3)
- SOX4 (SRY-box transcription factor 4)
- RPLP1 (ribosomal protein lateral stalk subunit P1)
- CALD1 (caldesmon 1)
- VDAC1 (voltage dependent anion channel 1)
- NAV1 (neuron navigator 1)
- TXNRD1 (thioredoxin reductase 1)
- SRSF11 (serine and arginine rich splicing factor 11)
- SEMA3A (semaphorin 3A)
- RPS6 (ribosomal protein S6)
- EHBP1 (EH domain binding protein 1)
- S100A9 (S100 calcium binding protein A9)
- ERBIN (erbb2 interacting protein)
